GSE164757,GSE164759 4 V 2 TRAMETINIB MOUSE
Mus musculus, Enrichr library RummaGEO DrugPerturbations 2025

Study: GSE164757, GSE164759
Set type: genes differentially expressed after treatment with a drug or compound
Resource: https://rummageo.com/

Up-regulated or higher (788):
6430548M08Rik, Aass, Abca5, Abcb9, Abcc3, Abcd1, Abhd8, Acadvl, Acbd5, Acox1, Acsf2, Acsl1, Acss2, Acta2, Actr3b, Acvr1c, Adamtsl4, Add3, Adgrb2, Adgrd1, Adrb2, Adss1, Afap1l2, Aff1, Agap2,
Aggf1, Agpat4, Ak1, Akap12, Akap3, Akap5, Akt3, Aldh1l1, Aldh3a1, Amotl2, Ampd3, Ank2, Ank3, Ankrd46, Anxa6, Ap3m2, Apbb1, Aplp1, Aplp2, App, Arhgap21, Arhgap23, Arhgap28, Arhgap42, Arhgef12,
Arid5b, Arl4c, Armcx2, Armcx3, Armcx4, Arnt2, Arvcf, Aspg, Atg13, Atg2a, Atoh8, Atp11a, Atp2a3, Atp2b3, Atp2b4, Atp6v0d1, Atp6v0e2, Atp6v1a, Atp7b, Atp8a1, Atp9a, Auh, B2m, B3galt1, Bbx,
Bckdha, Bdh2, Bdkrb2, Bex3, Bicc1, Birc7, Bmf, Bst1, Btg2, C1qtnf6, C1s1, Ca13, Cacna1b, Cacna1g, Cacna1s, Cacna2d2, Cacnb3, Cacul1, Cadm4, Calcoco1, Cald1, Camk2n1, Camk4, Capn6, Casp9,
Cavin2, Cbr1, Ccdc68, Ccl2, Ccn2, Ccn4, Ccnd2, Ccndbp1, Ccpg1, Ccser2, Cd109, Cd248, Cd33, Cd68, Cd7, Cd81, Cdc42bpg, Cdc42ep3, Cdh9, Cdk19, Cdkn1a, Cdkn2b, Cdon, Cercam, Cers4,
Chchd10, Chka, Chrna4, Chrna5, Chst15, Clec7a, Clip3, Clmn, Clstn2, Clu, Cnih2, Cnn1, Cntnap2, Col11a1, Col12a1, Col16a1, Col4a3, Col4a5, Col4a6, Col6a1, Col6a2, Col8a1, Coro2b, Coro6, Cpeb1,
Cpeb4, Cpt1a, Cpxm2, Crb2, Creb3, Crebl2, Crim1, Crispld2, Cryab, Csf1, Csrp1, Cstpp1, Ctdsp2, Ctnna2, Ctsd, Ctso, Cux1, Cyb5r3, Cyp1b1, Cyp39a1, Cyp4v3, Dach2, Dcaf5, Dcbld2, Dchs1,
Dchs2, Dclk3, Dcp1b, Dcx, Ddit3, Ddit4l, Dennd2b, Des, Dgka, Dglucy, Dhx40, Dipk2a, Dixdc1, Dlc1, Dnajb4, Dnajb9, Dnase1l1, Dpysl3, Dsc2, Dusp1, Dusp15, Dusp16, Dusp26, Dusp3, Dusp8,
Ecm1, Eda2r, Edn1, Edn3, Efna3, Efr3b, Egln3, Ehd3, Ehf, Elmod1, Elovl4, Emp2, Emx2, Enah, Enpp5, Entpd2, Entrep1, Epas1, Epb41l3, Ephb6, Ephx1, Erc1, Evi5l, Exoc4, Exoc6b,
Fam114a1, Fam131c, Fam168a, Fam171b, Fam20c, Fam217b, Fam50a, Fam81a, Fat4, Fbln5, Fbxl16, Fbxo25, Fbxw11, Fetub, Fgfr2, Fgfr3, Fhl1, Fhod3, Filip1, Filip1l, Flrt2, Flt4, Fmod, Fndc3b, Fry,
Fxyd1, Gab1, Gadd45a, Galm, Garnl3, Gas6, Gask1b, Gca, Gclc, Gdi1, Glipr2, Glis3, Glp2r, Gnal, Gnb5, Gng12, Golgb1, Gpc4, Gpm6b, Gpr160, Gpr179, Gprc5b, Grb10, Greb1l, Grina,
Grk3, Grk5, Grn, Gsn, Gstk1, Gxylt2, H1f2, H2az2, Hacd4, Hacl1, Hcfc1r1, Hcn2, Hdac11, Hdac6, Hectd2, Heg1, Helb, Heph, Herc3, Herc6, Hexb, Hid1, Hif3a, Hip1, Hip1r,
Hipk3, HLA-DMA, HLA-DMB, Hmox1, Hoxa1, Hoxa6, Hoxb4, Hoxb9, Hoxc4, Hoxc6, Hoxd11, Hoxd4, Hoxd8, Hpgd, Hsd17b11, Hspa12a, Hspa2, Hspb8, Idnk, IFI27L2, Ifih1, Ifit2, Ifngr1, Ift57, Igfbp7,
Iglon5, Il17rd, Il1rap, Inka2, Inpp1, Inpp5j, Insc, Insyn1, Iqsec1, Irak3, Irf1, Itgb3, Itgb5, Itm2a, Itm2c, Itpr2, Jak1, Jun, Katnal1, Kcna6, Kcnh1, Kcnt2, Kcp, Kidins220, Kif1a,
Kif21b, Kif5c, Kitl, Klf11, Klf3, Klf4, Klhdc7a, Klhdc8a, Klhl22, Klhl24, Klhl5, Krt20, Lancl1, Layn, Lbh, Lbx1, Ldhb, Lgals9, Lgmn, Lhfpl2, Lhx4, Lin28a, Lix1l, Lmbr1, Lmcd1,
Lrch2, Lrfn1, Lrp1, Lrp2, Lrrc24, Lrrc8e, Ltbp3, Ltf, Lurap1l, Lynx1, Lypd6, Lyst, Fez1, Lzts3, Macf1, Mageh1, Magi3, Man1c1, Manba, Map1lc3a, Map2, Map3k12, Map7d2, Mapt, Marchf2,
Marchf3, Marcks, Mat1a, Mcam, Mettl27, Mfap5, Mfge8, Mgam, Mgll, Mib2, Mical1, Mical2, Mindy2, Mip, Mlycd, Mmp15, Mmp19, Mmp2, Morn5, Pfn2, Mpp2, Mpp7, Mpped1, Mras, Mrc2,
Msrb3, Mtarc2, Mtus1, Mvp, Mxd3, Mxd4, Mxi1, Mxra7, Mxra8, Mycl, Myo6, Myo7a, Myrf, Naga, Nap1l2, Ncald, Ncam1, Ncf4, Ndn, Ndrg2, Ndrg3, Ndrg4, Ndufv3, Nebl, Nedd9,
Neurl1a, Nfe2l2, Nfil3, Nicn1, Nkain4, Nkd1, Nkx2-3, Nnmt, Nos2, Nova2, Npas4, Nptxr, Nqo1, Nrep, Nrip1, Nrip3, Nrp1, Nsd3, Nt5c2, Ntn1, Nuak2, Nucb2, Nupr1, Oplah, Optn,
Orai2, Osbp, Osbpl1a, Osbpl6, Osmr, Oxr1, Pakap, Palld, Pamr1, Pag1, Parm1, Parp10, Pawr, pc, Pcdh1, Pcdh10, Pdcd4, Pde1b, Pde6d, Pde8a, Pdgfc, Pdlim3, Pdxk, Pef1, Pfkp,
Pgpep1, Phactr1, Phf21a, Phospho1, Pias1, Pik3ap1, Pik3r3, Pink1, Pja2, Pkn1, Plaat3, Plcd1, Plcxd2, Pld3, Plekhb1, Plppr2, Pltp, Plxdc2, Pm20d1, Pmm1, Pou6f1, Ppargc1a, Ppfibp2, Ppm1d, Ppp1r15a,
Ppp2r5b, Ppp3ca, Prelp, Prkar2b, Prkg1, Prnp, Pros1, Prr16, Prune2, Psd3, Psrc1, Ptges, Pgf, Pth1r, Ptk2b, Ptprd, Ptprj, Ptprn2, Pxdc1, Pmp22, Pxylp1, Tns1, Pygb, Rab37, Rab3a,
Rab3b, Rab3d, Rab3gap2, Rab3il1, Rab5b, Radil, Ralgps1, Raph1, Rarres2, Rasgrp2, Rassf2, Rb1, Rbl2, Rbm20, Rbms2, Rcan2, Rdh12, Rhbdd1, Rhoc, Rmnd5a, Rnd1, Rnd3, Rnf112, Rnf122, Rnf181,
Rnf185, Rnf43, Robo2, Rock2, Rom1, Rps6ka3, Rps6ka5, Rragd, Rspo1, Rsu1, Rtn4rl1, Rundc3a, Rundc3b, Sall4, Saraf, Sardh, Sbk2, Scly, Scube3, Selenom, Sema3b, Sema4g, Septin4, Septin5, Serpina7,
Serpine2, Serpini1, Sertad4, Sesn3, Sestd1, Sez6l2, Sfrp2, Sftpd, Sfxn4, Sgms1, Spp1, Sgpp2, Shisa2, Shroom3, Sik2, Sipa1, Sirpa, Skap2, Slc13a3, Slc16a2, Slc1a4, Slc1a6, Slc22a23, Slc24a2, Slc25a11,
Slc25a20, Slc25a23, Slc25a36, Slc26a2, Slc26a4, Slc26a7, Slc2a6, Slc2a8, Slc30a2, Slc36a4, Slc39a4, Slc39a8, Slc40a1, Slc6a13, Slc6a15, Slc8a2, Slco2b1, Slpi, Smarca2, Smox, Snap47, Sncb, Sned1, Snrpn, Snx18,
Snx8, Sorbs2, Sord, Sort1, Sox11, Spata6, Specc1l, Speg, Spry1, Sptan1, Sptbn2, Sqstm1, Srgap2, Srgn, Srpk2, Srsf12, Srxn1, Ssbp2, Ssu2, Stac2, Stard13, Stim1, Stk38l, Stmn4, Stmp1,
Ston2, Stxbp5l, Syn1, Synm, Synpo, Synrg, Syt11, Syt17, Syt9, Sytl4, Tap1, Tap2, Tapbp, Tbc1d16, Tbc1d9b, Tcaf1, Tcaf2, Me1, Tcf19, Tcf24, Tcn2, Tdrp, Tef, Polk, Tent5a,
Tex15, Tfdp2, Tgfb2, Tgm2, Thbs2, Thnsl1, Thy1, Ticam1, Timp3, Tle4, Tln2, Tmc7, Tmem100, Tmem106c, Tmem139, Tmem151a, Tmem156, Tmem176a, Tmem176b, Tmem270, Tmem37, Tmem64, Tmx4, Tnc, Tnfrsf9,
Tom1l2, Tor3a, Tox3, Tpd52l1, Tppp, Tppp3, Trak2, Trappc3, Trh, Trib3, Trim3, Trim56, Tro, Trp53inp1, Trp53inp2, Trps1, Trpv6, Tshr, Tspyl1, Tspyl4, Ttbk2, Ttc28, Ttyh2, Tubb3, Tubb4a,
Tuft1, Txndc16, Txnip, Ube2h, Ube2l6, Uchl1, Ulbp1, Unc5a, Unc5cl, Upk3a, Ush1c, Usp32, Vasn, Vkorc1, Vldlr, Vps8, Vsir, Wdr19, Wfs1, Wls, Wnt11, Wnt4, Wnt9a, Wt1, Wwtr1,
Yif1b, Zbtb4, Zcchc24, Zdbf2, Zeb1, Zfand3, Zfp316, Zfp354c, Zfp385a, Zfyve1, Zfyve28, Zhx1, Zkscan5

Down-regulated or lower (617):
Aatf, Abcb1b, Abcf2, Abr, Acan, Ackr3, Acsbg1, Acsl5, Actl6a, Actr3, Adam19, Adsl, Aen, Afg2a, Afg2b, Ahctf1, Ahsa1, Akap8, Aldh16a1, Anapc1, Angptl2, Ank, Ankrd10, Anp32b, Anxa7,
Apex1, Apln, Appbp2, Aprt, Arfgap2, Arfrp1, Arhgap45, Asxl2, Atf1, Atic, Atp5f1a, Atp6v0a4, Aurka, Bacc1, Banf1, Baz1a, Bcar3, Bcat1, Bccip, Bcl2l15, Bcl7a, Bend3, Bltp3b, Bms1, Bok,
Bop1, Bpnt1, Brd2, Brd7, Brd8, Bud23, C1qbp, Cad, Caprin1, Card6, Casd1, Cbfb, Cc2d2a, Ccbe1, Ccdc137, Ccnf, Cct2, Cct3, Cct4, Cct6a, Cct7, Cct8, Cdc20, Cdc34, Cdc42ep5,
Cdc6, Cdc73, Cdca2, Cdca8, Cdk12, Cdk4, Celf1, Cenpa, Cenpe, Chd1l, Chd3, Chrnb1, Clk2, Cnot6, Crb3, Creb1, Crebzf, Crlf3, Crybg1, Ctnnal1, Ctu2, Cwc22, Cwf19l1, Cwh43, Cxcl16,
Cyp51, Cyth2, Cyth4, Czib, Dazap1, Dbf4, Dcph1, Dctd, Ddx18, Ddx20, Ddx21, Ddx23, Ddx39a, Ddx41, Ddx46, Ddx51, Ddx56, Dgcr8, Dhps, Dhx33, Dis3, Dis3l, Dkc1, Dlat, Dlst,
Dnajc11, Dnlz, Dock8, Dock9, Dph1, Dus1l, Dus3l, Dusp11, Dusp5, Dusp6, Dusp7, Dusp9, Eaf1, Ears2, Ebna1bp2, Ecpas, Eef1a1, Eef1b2, Eef1d, Ehbp1l1, Eif2b5, Eif3a, Eif3i, Eif4a1, Eif4b,
Eif4g2, Eif5, Eif5a, Elovl6, Enoph1, Entpd1, Eomes, Epb41, Epcam, Eprs1, Eps8, Errfi1, Etv4, Exoc3l4, Exosc10, Eya2, Ezr, Fam110c, Fance, Fat2, Fbl, Fbxl19, Fdx2, Fhdc1, Fkbp4,
Fkrp, Fktn, Fnbp4, Fosl1, Foxa1, Fpgs, Frmd4a, Ftsj3, Fubp1, G3bp1, Gabpa, Gabpb2, Gadd45gip1, Galk1, Galnt7, Gar1, Gart, Gcnt3, Gcsh, Gemin5, Gja1, Gjb3, Gmps, Gnl3, Gps1,
Grk2, Grwd1, Gsdmd, Gspt1, Gtf2i, Gtf3c6, Gusb, Has2, Hdgf, Heatr1, Heatr3, Hectd1, Hgh1, Hirip3, Hmga1, Hmga2, Hmgb1, Hmgb3, Hmgn2, Hnrnpa1, Hnrnpa2b1, Hnrnpab, Hnrnpd, Hnrnpf, Hnrnpk,
Hnrnpll, Hnrnpm, Hnrnpr, Hnrnpu, Hspa8, Hspa9, Hspd1, Hsph1, Hus1, Hyal2, Iars1, Icam1, Igfbp3, Igfbp4, Il23a, Il24, Ilf3, Imp4, Impdh2, Ing5, Insig1, Ints12, Ints2, Ints8, Ipo4,
Ipo5, Irx3, Isg20l2, Isy1, Itga2, Itsn2, Jmjd6, Josd1, Kat14, Kat2a, Kcnk1, Kif20a, Kif23, Kif2c, Kmt5a, Kmt5b, Kpnb1, Krt18, Krt8, Kti12, Lad1, Lamc2, Lap3, Lif, Lig3,
Lipg, Lmna, Lratd1, Lrfn4, Lrp8, Lrrfip1, Lrwd1, Lsm4, Lsm7, Luc7l, Lyar, Mak16, Mapk6, Mapkapk5, Maz, Mbd3, Mcm10, Mcrip2, Mcu, Mdn1, Mettl1, Miga1, Mlkl, Mlst8, Mrc1,
Mrps18b, Mrto4, Msi2, Mtbp, Mtcl1, Mthfd1, Mthfd1l, Mthfd2, Mtr, Mtx1, Mybbp1a, Myof, Naa15, Naa25, Naa30, Naf1, Nap1l1, Nat10, Nek2, Nek6, Nexn, Nfx1, Nkain1, Nle1, Nln,
Nmnat1, Nob1, Noc2l, Noct, Nol9, Nolc1, Nop14, Nop16, Nop2, Nop53, Nop56, Nopchap1, Npepl1, Npm3, Nras, Nsd1, Nsdhl, Nsun2, Nubp1, Nucks1, Nucleolin, Nudt3, Nup153, Nup205, Nup54,
Nup85, Nvl, Obi1, Otud4, Oxa1l, Pa2g4, Pabpc4, Pabpn1, Palm3, Pals2, Pank4, Pbk, Pbrm1, Pcbp1, Pcolce2, Pdap1, Pes1, Pgm1, Phgdh, Phlda2, Pim3, Pitpnb, Pitpnm2, Pja1, Pkn3,
Plek2, Plekhj1, Plk1, Plpp2, Pmepa1, Pmf1, Pmm2, Pnisr, Podxl, Polg, Polm, Polr1a, Polr3d, Polr3g, Pomgnt1, Pop1, Ppa1, Ppan, Ppat, Ppid, Ppip5k2, Ppp1r14b, Ppp4c, Ppp4r3a, Prex1,
Prmt1, Prmt3, Prmt5, Prmt7, Prodh, Prom1, Prpf3, Prpf31, Prpf38b, Prr11, Prrx1, Psat1, Psmb5, Ptgr3, Ptpa, Ptpmt1, Ptpn12, Ptpn22, Pum3, Pus7, Pus7l, Pusl1, Pwp2, Qars1, Qtrt1,
Qtrt2, Rack1, Raf1, Rangrf, Rapgef3, Rasa2, Rbm25, Rbx1, Rcc1, Rcc1l, Rcc2, Rcl1, Rdx, Recql4, Rexo4, Rgs2, Rhpn2, Rin1, Riox1, Riox2, Cck, Rnf149, Rpl10a, Rpl18, Rpl27,
Rpl27a, Rpl29, Rpl3, Rpl36, Rpl6, Rpl7a, Rpl8, Rpl9, Rpp25l, Rps10, Rps13, Rps15, Rps19bp1, Rps6ka4, Rps8, Rps9, Rpusd4, Rrm1, Rrm2, Rrp12, Rrp1b, Rrp7a, Rrp8, Rrp9, Rrs1,
Ruvbl1, Rwdd2b, Samd1, Samd5, Sart3, Sdad1, Seh1l, Selp, Sephs1, Serbp1, Sertad1, Set, Sf3a3, Sf3b1, Sfpq, Sh2d5, Sh3bp5, Shmt1, Sirt1, Skp2, Slc12a2, Slc19a1, Slc25a5, Slc4a7, Slc5a3,
Slc7a6os, Slc7a8, Smg5, Smg9, Smim3, Smndc1, Smo, Smyd2, Smyd5, Sncg, Snrnp200, Snrnp40, Snx9, Socs6, Sox17, Sp1, Spag7, Spout1, Srek1, Srm, Srpk1, Srsf2, Srsf6, Srsf7, Stat6,
Strn4, Suclg2, Supt16, Supt20, Surf6, Syde2, Syncrip, Taf5l, Tarbp2, Tardbp, Tbl3, Tbrg4, Tcerg1, Tead2, Tead4, Telo2, Tfap4, Tfdp1, Thbd, Thrap3, Tial1, Tiam2, Timcc, Timm44, Timm50,
Timm9, Tm2d3, Tmem238, Tmem39a, Tnpo1, Tnpo3, Tomm22, Top1, Tpm3, Tpr, Trabd, Trip12, Trip13, Trmt1, Trmt10a, Trmt61a, Trpm7, Tsr1, Ttll4, Tuba1b, Tuba1c, Txndc11, U2af2, Ubfd1, Ubtf,
Upp1, Urb2, Usp12, Usp3, Usp7, Uspl1, Utp15, Utp20, Utp4, Utp6, Vars2, Vps54, Vrk1, Wdr18, Wdr3, Wdr33, Wdr36, Wdr4, Wdr43, Wdr5, Wdr55, Wdr73, Wdr74, Wdr75, Wdr77,
Xpo4, Xpo5, Xpo7, Xpot, Yod1, Yrdc, Ythdf3, Ywhae, Ywhaz, Zbtb12, Zdhhc21, Zdhhc23, Zfp280c, Zfp57, Zfp593, Zfta, ZNF384
